COX6A2
Homo sapiens, Harmonizome dataset LINCS L1000 CMAP CRISPR Knockout Consensus Signatures

cytochrome c oxidase subunit VIa polypeptide 2. Cytochrome c oxidase (COX), the terminal enzyme of the mitochondrial respiratory chain, catalyzes the electron transfer from reduced cytochrome c to oxygen. It is a heteromeric complex consisting of 3 catalytic subunits encoded by mitochondrial genes and multiple structural subunits encoded by nuclear genes. The mitochondrially-encoded subunits function in electron transfer, and the nuclear-encoded subunits may be involved in the regulation and assembly of the complex. This nuclear gene encodes polypeptide 2 (heart/muscle isoform) of subunit VIa, and polypeptide 2 is present only in striated muscles. Polypeptide 1 (liver isoform) of subunit VIa is encoded by a different gene, and is found in all non-muscle tissues. These two polypeptides share 66% amino acid sequence identity. [provided by RefSeq, Jul 2008] (NCBI Entrez Gene Database, 1339)

Link: https://ncbi.nlm.nih.gov/gene/1339
Set type: gene perturbation
Association: gene-gene associations by differential expression of gene A following perturbation of gene B
Measurement: gene expression by L1000 assay

Increased expression (250):
HOPX, PCNA, MAL, MSMB, KCNJ16, MT1F, FHL1, TBX2, PLPP1, RGS5, DMTF1, MEF2C, ODC1, GNAS, NTS, RRBP1, UCP2, TFF1, SPARCL1, MYH10, TIMP1, TPM2, RPS6KA2, MNAT1, IGFBP5,
ID4, CAB39, EFNB2, DES, ENPEP, MYH11, CNPY3, COG2, ENPP2, MYL6B, G3BP1, CD9, ST3GAL5, PLS1, LUM, MT1G, RNF167, CNDP2, LDB3, DYNLL1, PEBP1, ENO3, TCIM, IRS1, MT1H,
ANXA3, ATP6V1D, ECM1, ADCY1, CCND2, FOXF1, MSLN, CXCL1, NINL, PRPF4, EMX2, NEBL, EPHA4, ADAMTS1, BMP2, SLCO2A1, GSTP1, C7, NSDHL, C14orf132, TBX3, PTPRD, TGFBR2, TACSTD2, MT1HL1,
NUDT9, VAMP1, MCAM, MGP, SF3A2, APOLD1, YWHAE, STEAP1, LPXN, AQP3, NXN, PPP1R16B, POMZP3, PTCH1, PTPRM, ALDH6A1, DPP8, IGF1, NKX2-1, FAM171A1, MT1M, PRR4, FERMT2, FLRT3, SNHG32,
SLC24A3, MYBPC1, PTGDS, ARMCX6, NOTCH3, PRKCQ, GREB1, CD74, LPP, AOC3, GCDH, BDH2, SPARC, BCAT2, AQP4, SFTPB, EHD3, TMEM47, HSPA1A, TMSB15A, TRPA1, ATP1A2, SFRP1, CES1, AUTS2,
EIF2B2, TFF3, SFTPA2, KLHL24, PDE4D, PRKCZ, MYLK, PKD1P1, RBMS1, LPAR1, CLC, TNNC1, TRAF4, TSPAN12, AMOTL2, LDB2, HGF, SLCO3A1, MXRA7, CDK2AP2, MOXD1, LGALS1, C21orf91, TGIF1, CEP57,
CCK, NPC2, MBOAT7, NCAM1, SALL1, TAGLN, ITM2C, LIMCH1, ACTA2, TCF4, FUCA1, NOP56, PDE8B, KLRB1, ERBB4, LRP2, PA2G4, BLMH, MT1X, TFPI, CDK18, VWF, CD200, PFKP, RPS27L,
CYP1A1, ARMCX2, LDOC1, BBLN, EDNRB, ALDH1A2, RFTN1, UBQLN2, AK5, CHRDL1, LMO3, PELP1, FABP6, LBH, ACTG2, HSP90B1, SNX5, MAGEH1, SLC2A3, LRRN3, CLDN10, AGR2, ALCAM, NRGN, XPNPEP1,
TNC, POLR2A, HNRNPL, ATIC, FGF13, PLPP3, RAMP3, SMAD6, PCDH9, DEFA5, CST3, RCN2, CAPN3, NES, SLC23A2, DDX10, PLVAP, IL33R, TOR3A, NEDD9, CST1, LRP4, TSHR, ACP3, PPP1R11,
ZFP36L1, SOX17, SEMA5A, CCL21, ZMYM2, TPSAB1, BPIFA1, PSPC1, MEA1, ATP2A1, LCAT, ERP29, H1-10, ALDH3A1, OPHN1, FARP1, PTOV1, ZBTB38, H2AC6, ADA, SLC17A3, KRT15, CDS2, ADIRF, FAM107A

Decreased expression (250):
IFI44L HNMT KLF10 DPYD ITGAM IFIT1 IFI44 SFRP4 PITX3 LRRC15 PLXNC1 BEX1 COL11A1 PRKAR2B STK10 RSAD2 MS4A4A GATM TRIB3 ASS1 MCTP1 TOX3 ALB LY96 TFRC
MARCKS OAS3 NUPR1 FAR2 MFAP5 MNDA APOH C1QA C1QB CXCL10 LAPTM4B AP1S2 TMEM176B CD14 CDO1 DCN ISG15 IFIT3 LOX IGFBP1 GAL COMP POLR2D XPO7 BIRC2
PHLDA2 CD163 PLAGL1 KCTD12 DLK1 ADCY7 SRD5A1 TYMP SIGLEC1 CP COL5A1 SERPINA3 STEAP3 IFI27 PLAUR MOCOS MS4A6A KRT23 TMEM158 NCF2 PER2 SOX11 TSPO PSMD10 SPINK1
PCOLCE DEPP1 WNK1 APOC1 GBA1LP SCO2 FCN1 ALOX5 SOD2 PECR LSP1 PDZD8 CYBB SLC1A3 TMEM45A GRB7 RTN1 F12 STK26 LCP1 ROBO1 THBS1 SUN1 CALML5 PDHX
SLC7A7 MED1 PBX3 TMEM164 CD44 OAS1 NID1 ASAP2 DDX60 C5AR1 FCGR2A CCL20 SERPINF1 AIM2 NCOA2 C4BPB LYST F5 GPR88 TTR APOBEC3B GBP2 SLPI BACH1 DERL1
MX1 SELENBP1 TM4SF4 ITGBL1 APOBEC3A BCL2L13 AIF1 LIMK2 SYBU SELENOP PEG3 HK3 BAMBI COL10A1 PEG10 ARL4A ARPP19 TLR2 ACOT9 CD58 SEMA3C GSE1 RAB9A CD55 SAMSN1
FCGR2B CXCL11 F13A1 ISCA1 PDZD2 DSE FGL2 PERP LAMP2 CKAP4 IL18 NID2 TNFAIP2 RBM3 USP6NL RGS2 NAMPT CRISP3 PSTPIP2 APOB REC8 EFNA1 CCR1 AHSG NLGN4X
FRS2 TBC1D8 DCUN1D4 SGMS1 CNIH4 CD86 S100A9 SNX7 PLEKHF2 CFB SLC2A5 IFI30 AK1 PON3 TNFSF10 TBC1D30 ABCA1 PER3 SPR BTG1 SLC30A1 KLHDC8A TREM2 CLGN CAVIN3
AEBP1 LAD1 CD59 VNN1 PPP2R5E SHOX2 PRDX4 SPAG1 COL15A1 MARCHF6 CHI3L1 SUCO CLEC4A TENT5A PBK CLEC7A C4BPA UBE3C SERPINB1 ATP6V1B2 GRN MIA SIX2 DOP1B PPP2R1B
APLP2 PIR COMT FBXO3 TCEAL9 LRRC31 ITIH2 RNF11 FGG ADAM12 LGMN MAOB RIN3 PPIP5K2 CEL FGB XK FXYD3 IFNGR2 PIEZO2 MX2 PRKCA ALOX5AP TFEC HPRT1
